Gene set: Irinotecan_SNU-423
Species: Homo sapiens
Database: Harmonizome dataset Tahoe Therapeutics Tahoe 100M Perturbation Atlas
Description: Irinotecan perturbation in SNU-423 cell line (Tahoe Therapeutics)
Set type: drug perturbation
Association: gene-drug perturbation associations by differential expression of gene following drug perturbation
Measurement: gene expression by RNA-seq

Increased expression (100):
HDAC9, HIVEP2, EEF1A1, GLIS3, ZSWIM6, GOLGB1, RPS12, KYNU, INTS6, BNIP3, SOD2, HMGA2, DCBLD2, ASPH, SQSTM1, ATXN1, RND3, SFTPA2, IFIT2, SMAD3, ABL2, ITGA2, ZBTB38, IFIT3, BICC1,
FNIP1, DST, RPL37A, LAMC1, C6orf62, RPS2, PPP1R15A, VMP1, HSP90AB1, ETS1, HSP90AA1, AHNAK, KCNMA1, IGFN1, BRD2, HSPA8, PPFIBP1, TLE4, DUSP10, RPS6, VEGFA, SLC38A2, EXT1, SPTAN1, APLP2,
NR3C1, MACF1, MAGI2, PHF3, EGFR, FBXL7, TUT7, AKAP12, NHS, OPTN, AHR, RFX3, HERC4, SVIL, PTPRK, AKAP9, RPS8, TBC1D8, BPTF, NPM1, RPS17, EEF1G, EPAS1, SAMD9, ABTB2,
STC1, RPS3, RBBP6, ZNF608, DNAJA1, SIPA1L1, USP53, ARHGAP22, HLA-E, ARFGEF3, TPM3, FMNL2, ZHX2, TMF1, KAT6B, CPEB4, MT2A, JMJD1C, SOX9, FER, EHBP1, EIF3A, PALM2AKAP2, RASEF, IRAK2

Decreased expression (100):
- VIM (vimentin)
- NAMPT (nicotinamide phosphoribosyltransferase)
- FN1 (fibronectin 1)
- UGCG (UDP-glucose ceramide glucosyltransferase)
- SPARC (secreted protein acidic and cysteine rich)
- PGK1 (phosphoglycerate kinase 1)
- CADM1 (cell adhesion molecule 1)
- MARCKS (myristoylated alanine rich protein kinase C substrate)
- ELL2 (elongation factor for RNA polymerase II 2)
- ITGB1 (integrin subunit beta 1)
- IER3 (immediate early response 3)
- HIF1A (hypoxia inducible factor 1 subunit alpha)
- ERO1A (endoplasmic reticulum oxidoreductase 1 alpha)
- ZNF292 (zinc finger protein 292)
- PTMA (prothymosin alpha)
- FTL (ferritin light chain)
- TMSB10 (thymosin beta 10)
- FTH1 (ferritin heavy chain 1)
- HSPA5 (heat shock protein family A (Hsp70) member 5)
- SCD (stearoyl-CoA desaturase)
- TPM4 (tropomyosin 4)
- RBPJ (recombination signal binding protein for immunoglobulin kappa J region)
- ZFAND3 (zinc finger AN1-type containing 3)
- ATP13A3 (ATPase 13A3)
- IGFBP3 (insulin like growth factor binding protein 3)
- NPEPPS (aminopeptidase puromycin sensitive)
- WSB1 (WD repeat and SOCS box containing 1)
- RPS24 (ribosomal protein S24)
- SERPINE1 (serpin family E member 1)
- RTN4 (reticulon 4)
- TUBB (tubulin beta class I)
- DLG1 (discs large MAGUK scaffold protein 1)
- TMEM123 (transmembrane protein 123)
- NUCKS1 (nuclear casein kinase and cyclin dependent kinase substrate 1)
- ACTG1 (actin gamma 1)
- KDM3A (lysine demethylase 3A)
- EDIL3 (EGF like and discoidin domains 3)
- WTAP (WT1 associated protein)
- GOLGA4 (golgin A4)
- HELZ (helicase with zinc finger)
- SBF2 (SET binding factor 2)
- ZMYND8 (zinc finger MYND-type containing 8)
- ANLN (anillin, actin binding protein)
- ICAM1 (intercellular adhesion molecule 1)
- PNRC1 (proline rich nuclear receptor coactivator 1)
- P4HA2 (prolyl 4-hydroxylase subunit alpha 2)
- UBA6 (ubiquitin like modifier activating enzyme 6)
- GNAS (GNAS complex locus)
- TKT (transketolase)
- NT5C2 (5'-nucleotidase, cytosolic II)
- EGR1 (early growth response 1)
- TFG (trafficking from ER to golgi regulator)
- ARPC2 (actin related protein 2/3 complex subunit 2)
- PABPC1 (poly(A) binding protein cytoplasmic 1)
- TSC22D2 (TSC22 domain family member 2)
- CTSD (cathepsin D)
- HSP90B1 (heat shock protein 90 beta family member 1)
- P4HA1 (prolyl 4-hydroxylase subunit alpha 1)
- HMGA1 (high mobility group AT-hook 1)
- KPNB1 (karyopherin subunit beta 1)
- SPAG9 (sperm associated antigen 9)
- POTEF (POTE ankyrin domain family member F)
- PTPN12 (protein tyrosine phosphatase non-receptor type 12)
- GAPDH (glyceraldehyde-3-phosphate dehydrogenase)
- QKI (QKI, KH domain containing RNA binding)
- RAB1A (RAB1A, member RAS oncogene family)
- MAP3K2 (mitogen-activated protein kinase kinase kinase 2)
- RPL23 (ribosomal protein L23)
- WDR45B (WD repeat domain 45B)
- MXI1 (MAX interactor 1, dimerization protein)
- SEPTIN7 (septin 7)
- RAB6A (RAB6A, member RAS oncogene family)
- ANXA2 (annexin A2)
- TMEM41B (transmembrane protein 41B)
- TOP2A (DNA topoisomerase II alpha)
- TPT1 (tumor protein, translationally-controlled 1)
- RLF (RLF zinc finger)
- RAI1 (retinoic acid induced 1)
- PIK3C2A (phosphatidylinositol-4-phosphate 3-kinase catalytic subunit type 2 alpha)
- DIAPH2 (diaphanous related formin 2)
- MARCHF6 (membrane associated ring-CH-type finger 6)
- MAP4 (microtubule associated protein 4)
- PAPPA (pappalysin 1)
- FAM162A (family with sequence similarity 162 member A)
- KHDRBS1 (KH RNA binding domain containing, signal transduction associated 1)
- ARF4 (ARF GTPase 4)
- YWHAZ (tyrosine 3-monooxygenase/tryptophan 5-monooxygenase activation protein zeta)
- USP3 (ubiquitin specific peptidase 3)
- LOC112694756 (uncharaterized LOC112694756)
- LCORL (ligand dependent nuclear receptor corepressor like)
- PTBP3 (polypyrimidine tract binding protein 3)
- RPL35A (ribosomal protein L35a)
- RBM39 (RNA binding motif protein 39)
- COL1A1 (collagen type I alpha 1 chain)
- LMAN1 (lectin, mannose binding 1)
- PDPK1 (3-phosphoinositide dependent protein kinase 1)
- CANX (calnexin)
- DENND5A (DENN domain containing 5A)
- GARS1 (glycyl-tRNA synthetase 1)
- NUP58 (nucleoporin 58)
